Organism: Homo sapiens
Source: Enrichr library LINCS L1000 Chem Pert
Set type: genes differentially expressed after treatment with a drug or compound
Resource: https://clue.io/

Up-regulated or higher (18):
- APEH (acylaminoacyl-peptide hydrolase)
- ARHGAP15 (Rho GTPase activating protein 15)
- ASS1 (argininosuccinate synthase 1)
- ATXN7L1 (ataxin 7 like 1)
- AURKA (aurora kinase A)
- CD8A (CD8 subunit alpha)
- COL8A1 (collagen type VIII alpha 1 chain)
- CPNE6 (copine 6)
- DCUN1D4 (defective in cullin neddylation 1 domain containing 4)
- DHRS2 (dehydrogenase/reductase 2)
- DPYD (dihydropyrimidine dehydrogenase)
- DSCR4 (Down syndrome critical region 4)
- FGFR2 (fibroblast growth factor receptor 2)
- HHEX (hematopoietically expressed homeobox)
- HNRNPH2 (heterogeneous nuclear ribonucleoprotein H2)
- HSPH1 (heat shock protein family H (Hsp110) member 1)
- PTGS1 (prostaglandin-endoperoxide synthase 1)
- SIRT5 (sirtuin 5)

Down-regulated or lower (46):
AAGAB ABHD6 ANK2 ASAP2 CCDC86 CEP68 CLU CYP51A1 ENSA HUS1 IDUA IPO7 KAT8 KIAA0509 KLHL26 L1CAM LAMB4 MIA2 MTCL1 NPAS1 NPAS2 NTRK2 OPRM1 PCBD1 POLB
POLR1HASP PPP1R14B PPP2R5D PPP6R1 PRKX RTN3 SLC26A1 TAF6 TANC2 TAPBPL TM4SF1 TMT1A WASHC4 ZNF10 ZNF839 ZNF93 ZNRF4 ZP2 ZRSR2 ZZEF1 ZZZ3

Set: CPC008 HT29 6H-ncgc00182608-01-10.0
